Gene list: Torkinib_SW 900
Species: Homo sapiens
Database: Harmonizome dataset Tahoe Therapeutics Tahoe 100M Perturbation Atlas
Description: Torkinib perturbation in SW 900 cell line (Tahoe Therapeutics)
Set type: drug perturbation
Association: gene-drug perturbation associations by differential expression of gene following drug perturbation
Measurement: gene expression by RNA-seq

Increased expression (100):
- ASPH (aspartate beta-hydroxylase)
- HSP90AA1 (heat shock protein 90 alpha family class A member 1)
- NPM1 (nucleophosmin 1)
- RPS12 (ribosomal protein S12)
- ZSWIM6 (zinc finger SWIM-type containing 6)
- CRIM1 (cysteine rich transmembrane BMP regulator 1)
- ENO1 (enolase 1)
- FAT1 (FAT atypical cadherin 1)
- GBE1 (1,4-alpha-glucan branching enzyme 1)
- HIVEP2 (HIVEP zinc finger 2)
- FNDC3B (fibronectin type III domain containing 3B)
- DST (dystonin)
- PLOD2 (procollagen-lysine,2-oxoglutarate 5-dioxygenase 2)
- HSPA8 (heat shock protein family A (Hsp70) member 8)
- ABL2 (ABL proto-oncogene 2, non-receptor tyrosine kinase)
- SEMA4A (semaphorin 4A)
- RPL37A (ribosomal protein L37a)
- ANKRD28 (ankyrin repeat domain 28)
- CD55 (CD55 molecule (Cromer blood group))
- EXT1 (exostosin glycosyltransferase 1)
- NFATC2 (nuclear factor of activated T cells 2)
- TRIO (trio Rho guanine nucleotide exchange factor)
- RPL26 (ribosomal protein L26)
- PPP1R15A (protein phosphatase 1 regulatory subunit 15A)
- SVIL (supervillin)
- PLIN2 (perilipin 2)
- RACK1 (receptor for activated C kinase 1)
- ARIH1 (ariadne RBR E3 ubiquitin protein ligase 1)
- POTEF (POTE ankyrin domain family member F)
- RFX2 (regulatory factor X2)
- MYOF (myoferlin)
- ATP2B1 (ATPase plasma membrane Ca2+ transporting 1)
- NR3C1 (nuclear receptor subfamily 3 group C member 1)
- EZR (ezrin)
- NFE2L1 (NFE2 like bZIP transcription factor 1)
- ERRFI1 (ERBB receptor feedback inhibitor 1)
- RASAL2 (RAS protein activator like 2)
- RPS3 (ribosomal protein S3)
- EFNA5 (ephrin A5)
- ATF6 (activating transcription factor 6)
- HSP90AB1 (heat shock protein 90 alpha family class B member 1)
- SGMS2 (sphingomyelin synthase 2)
- ATP1B1 (ATPase Na+/K+ transporting subunit beta 1)
- CTNNB1 (catenin beta 1)
- HSPD1 (heat shock protein family D (Hsp60) member 1)
- IMMP2L (inner mitochondrial membrane peptidase subunit 2)
- LTBP1 (latent transforming growth factor beta binding protein 1)
- ABLIM1 (actin binding LIM protein 1)
- ATXN1 (ataxin 1)
- YWHAZ (tyrosine 3-monooxygenase/tryptophan 5-monooxygenase activation protein zeta)
- SERINC1 (serine incorporator 1)
- SIK3 (SIK family kinase 3)
- FOS (Fos proto-oncogene, AP-1 transcription factor subunit)
- MT2A (metallothionein 2A)
- YWHAE (tyrosine 3-monooxygenase/tryptophan 5-monooxygenase activation protein epsilon)
- RO60 (Ro60, Y RNA binding protein)
- RB1CC1 (RB1 inducible coiled-coil 1)
- BNIP3L (BCL2 interacting protein 3 like)
- SET (SET nuclear proto-oncogene)
- IFI44L (interferon induced protein 44 like)
- CCSER1 (coiled-coil serine rich protein 1)
- SOX9 (SRY-box transcription factor 9)
- LOC102724023 (glutamine amidotransferase class 1 domain containing 3B)
- ZC3H11A (zinc finger CCCH-type containing 11A)
- GPATCH2L (G-patch domain containing 2 like)
- AGPAT4 (1-acylglycerol-3-phosphate O-acyltransferase 4)
- NFKB1 (nuclear factor kappa B subunit 1)
- EEF1A1 (eukaryotic translation elongation factor 1 alpha 1)
- NFKBIA (NFKB inhibitor alpha)
- CAPN2 (calpain 2)
- DNAJC5 (DnaJ heat shock protein family (Hsp40) member C5)
- APLP2 (amyloid beta precursor like protein 2)
- SAMD4A (sterile alpha motif domain containing 4A)
- SMAD3 (SMAD family member 3)
- FAM107B (family with sequence similarity 107 member B)
- CAMK1D (calcium/calmodulin dependent protein kinase ID)
- CRY1 (cryptochrome circadian regulator 1)
- RASEF (RAS and EF-hand domain containing)
- GPBP1 (GC-rich promoter binding protein 1)
- MBNL1 (muscleblind like splicing regulator 1)
- EIF2AK2 (eukaryotic translation initiation factor 2 alpha kinase 2)
- SPTAN1 (spectrin alpha, non-erythrocytic 1)
- LIMCH1 (LIM and calponin homology domains 1)
- GOLGB1 (golgin B1)
- AKAP9 (A-kinase anchoring protein 9)
- ARHGAP21 (Rho GTPase activating protein 21)
- RPL12 (ribosomal protein L12)
- CHD1 (chromodomain helicase DNA binding protein 1)
- LAMC1 (laminin subunit gamma 1)
- TPM3 (tropomyosin 3)
- ANO6 (anoctamin 6)
- RPS18 (ribosomal protein S18)
- ARB2A (ARB2 cotranscriptional regulator A)
- HIPK2 (homeodomain interacting protein kinase 2)
- AKAP13 (A-kinase anchoring protein 13)
- DNAJA1 (DnaJ heat shock protein family (Hsp40) member A1)
- ANGPTL4 (angiopoietin like 4)
- TPI1 (triosephosphate isomerase 1)
- RPL31 (ribosomal protein L31)
- DOCK5 (dedicator of cytokinesis 5)

Decreased expression (100):
- GAPDH (glyceraldehyde-3-phosphate dehydrogenase)
- FN1 (fibronectin 1)
- CYP1B1 (cytochrome P450 family 1 subfamily B member 1)
- PTMA (prothymosin alpha)
- P4HB (prolyl 4-hydroxylase subunit beta)
- HSP90B1 (heat shock protein 90 beta family member 1)
- NRG1 (neuregulin 1)
- PTGS2 (prostaglandin-endoperoxide synthase 2)
- HSPA5 (heat shock protein family A (Hsp70) member 5)
- RBPJ (recombination signal binding protein for immunoglobulin kappa J region)
- HLA-B (major histocompatibility complex, class I, B)
- TMSB10 (thymosin beta 10)
- HILPDA (hypoxia inducible lipid droplet associated)
- NDRG1 (N-myc downstream regulated 1)
- TMEM165 (transmembrane protein 165)
- HIF1A (hypoxia inducible factor 1 subunit alpha)
- ZFP36L1 (ZFP36 like 1 zinc finger CCCH-type)
- EGR1 (early growth response 1)
- KDM5B (lysine demethylase 5B)
- CANX (calnexin)
- RPS11 (ribosomal protein S11)
- POLR2A (RNA polymerase II subunit A)
- HMGA2 (high mobility group AT-hook 2)
- SQSTM1 (sequestosome 1)
- SCD (stearoyl-CoA desaturase)
- S100A6 (S100 calcium binding protein A6)
- PDIA3 (protein disulfide isomerase family A member 3)
- RPS23 (ribosomal protein S23)
- CHCHD2 (coiled-coil-helix-coiled-coil-helix domain containing 2)
- ABCA1 (ATP binding cassette subfamily A member 1)
- GNAS (GNAS complex locus)
- RPS6 (ribosomal protein S6)
- IRAK3 (interleukin 1 receptor associated kinase 3)
- IFI27 (interferon alpha inducible protein 27)
- RPL8 (ribosomal protein L8)
- COPA (coat protein complex I subunit alpha)
- RPS21 (ribosomal protein S21)
- HMGA1 (high mobility group AT-hook 1)
- ZCCHC7 (zinc finger CCHC-type containing 7)
- SEC31A (SEC31 homolog A, COPII component)
- ATN1 (atrophin 1)
- RPL34 (ribosomal protein L34)
- RPS24 (ribosomal protein S24)
- RRBP1 (ribosome binding protein 1)
- ARID4B (AT-rich interaction domain 4B)
- LY6E (lymphocyte antigen 6 family member E)
- TMEM263 (transmembrane protein 263)
- NUCKS1 (nuclear casein kinase and cyclin dependent kinase substrate 1)
- UBE2K (ubiquitin conjugating enzyme E2 K)
- MRPS6 (mitochondrial ribosomal protein S6)
- ASH1L (ASH1 like histone lysine methyltransferase)
- GOLGA4 (golgin A4)
- RBM25 (RNA binding motif protein 25)
- RICTOR (RPTOR independent companion of MTOR complex 2)
- PNISR (PNN interacting serine and arginine rich protein)
- TRPC4AP (transient receptor potential cation channel subfamily C member 4 associated protein)
- ITGA1 (integrin subunit alpha 1)
- KPNB1 (karyopherin subunit beta 1)
- RTN4 (reticulon 4)
- IGFBP3 (insulin like growth factor binding protein 3)
- ACTG1 (actin gamma 1)
- FTL (ferritin light chain)
- SOS1 (SOS Ras/Rac guanine nucleotide exchange factor 1)
- PIM3 (Pim-3 proto-oncogene, serine/threonine kinase)
- SYT1 (synaptotagmin 1)
- HPCAL1 (hippocalcin like 1)
- IER3 (immediate early response 3)
- CTSD (cathepsin D)
- MAP1LC3B (microtubule associated protein 1 light chain 3 beta)
- WASF2 (WASP family member 2)
- S100A10 (S100 calcium binding protein A10)
- PDIA6 (protein disulfide isomerase family A member 6)
- RBM39 (RNA binding motif protein 39)
- KRT81 (keratin 81)
- CPEB4 (cytoplasmic polyadenylation element binding protein 4)
- COG5 (component of oligomeric golgi complex 5)
- MAP3K2 (mitogen-activated protein kinase kinase kinase 2)
- FOXO3 (forkhead box O3)
- CALR (calreticulin)
- WDR45B (WD repeat domain 45B)
- SEPTIN7 (septin 7)
- RPL35A (ribosomal protein L35a)
- RAB7A (RAB7A, member RAS oncogene family)
- TPT1 (tumor protein, translationally-controlled 1)
- RPS29 (ribosomal protein S29)
- TMSB4X (thymosin beta 4 X-linked)
- KMT2A (lysine methyltransferase 2A)
- NPC1 (NPC intracellular cholesterol transporter 1)
- P4HA2 (prolyl 4-hydroxylase subunit alpha 2)
- MARK3 (microtubule affinity regulating kinase 3)
- STAU1 (staufen double-stranded RNA binding protein 1)
- RPS5 (ribosomal protein S5)
- PPIB (peptidylprolyl isomerase B)
- CALU (calumenin)
- RAB6A (RAB6A, member RAS oncogene family)
- RAB1A (RAB1A, member RAS oncogene family)
- IBTK (inhibitor of Bruton tyrosine kinase)
- GLG1 (golgi glycoprotein 1)
- RAI14 (retinoic acid induced 14)
- KCNMA1 (potassium calcium-activated channel subfamily M alpha 1)
